nifurtimox-2908
Homo sapiens, Harmonizome dataset CMAP Signatures of Differentially Expressed Genes for Small Molecules

Set type: small molecule perturbation
Association: gene-small molecule associations by differential expression of gene following small molecule perturbation
Measurement: gene expression by microarray

Increased expression (99):
ABTB2, ACKR3, ACTN1, ACVR1B, ANK3, AQP4, ARHGAP26, ARHGAP35, ARID1A, BSPRY, BTBD18, CA11, CAMKV, CDC42EP4, CDH10, CDH6, CLCF1, DAAM2, DEFA4, DHX34, DNAAF11, DNAJC16, DNAJC8, DPY19L1, EFNA4,
ERICH1, ESR2, EXPH5, FABP2, FAS, FBXW4P1, FER1L4, FLJ21369, FST, FZR1, GARRE1, GLRX, GNA11, GTPBP1, HLA-DPB1, HOMER3, ID2, IDH3G, IFT27, INO80B, INPP4A, KCNK10, LILRA6, LIMK1, LINC03124,
MICAL2, MTAP, MYH14, MYL4, NDRG2, NEDD4L, NFATC1, NLE1, OR7E156P, OTUB1, OVOL2, PAPPA, PARP11, PAX5, PDE4D, PDE8B, PPFIBP2, PTEN, PTPN13, PVR, RAB3A, RGS12, RGS14, RIN2, RNGTT,
RPL23AP32, S100A13, SAMD4A, SAYSD1, SGCG, SGPP1, SLCO5A1, SMPD2, SMURF1, SORBS3, SPTAN1, ST6GAL1, THAP9, TNFRSF9, TSC2, UTP14A, VAMP1, WDR59, XAB2, ZNF234, ZNF574, ZNF639, ZNF688, ZNF771

Decreased expression (94):
ALS2CL ANKRD40 BATF BBOF1 BEND5 BNC2 BPI BRAF CBR3 CCDC85C CD37 CHRNB1 CLEC2D CRY2 CXCR2 CYSLTR1 DDX43 DDX60 DTX4 ECM2 EGR2 ENTPD6 ENTPD7 EVL EXD3
FAM204A FANCC FCHSD2 GALK1 GPRASP1 GRAMD1B H2BC17 H3C2 H4C4 IFI6 IFIT3 INF2 ITGA10 KCNK5 KCNMB3 KIAA0319L LIMD2 LNPEP LOC157562 LOC729164 LRCH1 MACF1 MANSC1 MAP3K14 METTL25B
MRTFB MYO1E N4BP2L2-IT2 NOC4L NR1H3 NSUN6 OXTR PADI2 PAQR4 PCDHGB5 PDLIM2 PIAS3 PLCB3 PLCL1 PLEKHF1 PMP22 PNRC1 POLL PPT2 RELB RGS13 RTL8A RUSC2 SLC10A3 SLC25A10
SLC35F6 SLC9A1 SPOUT1 SPRY1 STX1A SUV39H2 TAS2R10 TBC1D19 TEC THAP10 TNFRSF12A TNNT1 TOM1 TRPC4AP TSR2 TTLL7 TUFT1 UAP1L1 ZNF250
